Organism: Homo sapiens
Source: Harmonizome dataset LINCS L1000 CMAP Signatures of Differentially Expressed Genes for Small Molecules
Set type: small molecule perturbation
Association: gene-small molecule associations by differential expression of gene following small molecule perturbation
Measurement: gene expression by L1000 assay

Increased expression (28):
CBS, MTHFD2, DDIT4, IDO1, SLC2A3, TRIB3, SCG5, HERPUD1, ORM1, AREG, PCK1, BEX1, CEBPG, ASNS, GDF15, ARHGEF2, STC2, GADD45A, 1060P11.3, CDH1, CDKN1A, SAT1, IL1B, AARS1, IGFBP3,
PHGDH, HMOX1, PSAT1

Decreased expression (13):
CBR3, FABP5, FEN1, H2AX, HSPB8, KIF20A, MACF1, MCM10, PLEKHJ1, POLE2, RGS2, TAGLN2, WWTR1

Set: BRD-K39829853_-666_PC3_24.0_h_10.0_um
